# ICI-174864

Organism: Homo sapiens
Source: Enrichr library LINCS L1000 Chem Pert Consensus Sigs
Set type: genes differentially expressed after treatment with a drug or compound
Resource: https://maayanlab.cloud/sigcom-lincs/#/Download

Up-regulated or higher (246):
ACSL1 ACTN4 ADA ADAMDEC1 ADARB1 AIM2 ALDH1A1 ALOX5AP APOD AR ARID1A ARL6IP5 ATP11B ATP6V0E2 BAG2 BCHE BIRC3 C3 CALD1 CASP10 CCL2 CCL4 CCL5 CCL8 CCR7
CD14 CD177 CD2 CD247 CD320 CD3D CD3E CD48 CD58 CD70 CD8A CDK2AP1 CDKN2A CENPU CKB CLASRP CLDN8 COG5 COL4A2 COL4A5 COMT CREB3L2 CSGALNACT1 CST6 CST7
CTSW CXCL1 CXCL10 CXCL11 CXCL13 DAPK1 DCT DEGS1 DEPTOR DERL1 DGCR2 DHRS11 DOCK10 DRC9 DROSHA DSTN DUSP10 ELP1 EML3 ENO2 ENPP2 EZH2 FAM3C FCER1G FGB
FGF9 FGFR2 FKBP11 FKBP4 FSD1 GABRE GALNT12 GATA2 GBP1 GBP2 GCNT1 GDE1 GIMAP5 GNLY GOLM1 GPER1 GPR171 GRB7 GRIA2 GSDME GZMA GZMB GZMH HLA-DRA HOPX
HSPA2 HSPA4 ID2 IDE IDO1 IFIT2 IFIT3 IGHMBP2 IKBKE IKZF1 IL2RA IL2RB IL2RG IL32 IL7R IRS2 ITGAL ITK ITPK1 ITPR1 JCHAIN KIF20A KLRD1 KLRK1 KRT1
KRT17 KRT81 LAIR2 LGALS8 LITAF LMO4 LRRN3 LSP1 LSR LTF MAMLD1 MAN1C1 MED15 MFAP5 MICAL3 MICALL1 MICU2 MKNK1 MLLT3 MMP12 MMP14 MPHOSPH8 MSRA MUC4 MYRF
NAA15 NAPA NCKAP1 NELL2 NFE2L3 NKG7 NLRP2 NMT2 NNT NRN1 NTS NUDT11 NVL OAS3 OPN3 P4HTM PACSIN2 PADI3 PBXIP1 PDZK1IP1 PGAP3 PGC PGGHG PI4KA PIGZ
PIK3CA PLAUR PMP22 POLR1D PRAME PRF1 PRKCB PRPF19 PRUNE1 PRUNE2 PTCH1 PTPRF PXN RAB33A RAMP1 RBPJ RELB RHOA RHOH RIMS3 RNF19B RPS4Y1 RSAD2 RUNX3 RXRA
SDC2 SEMA4D SERPINB9 SGCB SH3BGRL SHISAL1 SI SLAMF7 SLC16A1 SLC1A1 SLC1A3 SLC26A2 SLC29A1 SLC39A14 SLC6A8 SOCS1 SOD2 SORBS2 SPON2 SRRM2 SSX1 STAP1 STAT4 STX4 SUV39H1
TAOK3 TARP TBC1D31 TCF4 TGM2 TLE5 TLK2 TLN1 TMEM158 TMPRSS2 TNC TNFSF10 TPSB2 TRAPPC3 TWIST1 UBB UGT8 USP18 VEGFA XAF1 XCL1

Down-regulated or lower (249):
ACAT2, ACKR3, ADCY3, ADD3, ADGRF5, ADGRL2, ADIRF, AGT, AHCY, AHR, AKR1C1, AKR1C2, AKR1C3, ALCAM, ALDH8A1, ALDOA, ANKRD6, ANXA11, ANXA3, APOLD1, AREG, ARHGAP29, ARL6IP1, ARMCX1, ARMCX2,
ASCL1, ASPN, ATP1A2, ATP9A, ATRAID, AZIN1, BBOX1, BDH2, BEX1, BEX4, BGN, BHMT, C7, CAB39, CCDC198, CCN2, CCNE2, CD36, CD52, CD93, CDH3, CDKN1B, CDV3, CEACAM5, CEACAM6,
CFI, CHST15, CIAO2B, CLDN10, CLEC2B, COL3A1, COL6A3, COLEC11, CPE, CPNE1, CPVL, CRABP2, CRELD2, CRISP3, CSRP2, CX3CR1, CXCL12, CXCL14, CYBA, CYP4B1, CYTL1, DACH1, DACT1, DCN, DKK3,
DNAJA3, DOK5, DUSP11, ECM1, EIF5A, ELN, EMP2, ERBB4, ERP44, ESR1, F2RL1, F3, FABP4, FAM107A, FERMT1, FLRT3, FOXG1, FRMD4B, FZD10, G0S2, GALNT6, GBE1, GCA, GNG5, GSTM3,
HAT1, HEBP2, HEY1, HSPA1A, ICAM2, ICAM3, ID1, IFRD2, IGFBP4, IGFBP5, IL13RA2, IL1R1, IRS1, ITGA2, KCNJ15, KCNJ16, KLF11, KRT19, KRT8, LAMP5, LAPTM4A, LIPG, LMO2, LPL, LRP2,
LRRC17, LSM5, LTBP1, LY96, LYPLA1, MAPK13, MECOM, MFAP2, MGAM, MGP, MLF1, MN1, MNAT1, MSLN, MUC5AC, MYH10, NAV2, NEBL, NFU1, NOLC1, NPY1R, NQO1, NR2F1, NUP93, ODC1,
OSBPL9, PABPC4, PAH, PAPSS2, PDGFD, PDLIM1, PEG3, PELI1, PHLDA1, PIGT, PIPOX, PITPNC1, PLAT, PLPBP, PNO1, PPARG, PPP1R3C, PPP4R1, PRKD3, PROM1, PRPF40A, PRR7, PTHLH, PTPRN2, PXDN,
QPRT, RAB5IF, RASSF2, RBKS, RBM39, RBP1, RCN2, RDH14, RGS5, RHOBTB1, RIDA, RIPOR2, ROBO1, RPA3, RPL26L1, RRAGD, RUVBL1, S100P, SCAND1, SCG5, SCUBE2, SDC1, SDC4, SGCE, SHB,
SIX1, SKAP2, SLC2A10, SLC35E3, SLC39A8, SLCO4C1, SMAD3, SNAI2, SNRPG, SNX7, SORL1, SOWAHC, SPP1, SPRR3, SQSTM1, SRPX, SSBP2, STK10, SYK, TACSTD2, TBC1D16, TFPI, TFPI2, TGFB3, TGIF2,
THBS1, THBS2, TIMM10, TLR4, TM4SF1, TMEM50B, TNFRSF11B, TOB1, TOMM34, TOX, TPBG, TRMT112, UCP2, UPP1, VAT1, VCAN, VNN1, VPS35, VWF, XPNPEP1, ZBED8, ZBTB10, ZC2HC1A, ZNF423
